Gene list: imatinib DB00619 human GSE1922 sample 2512
Species: Homo sapiens
Database: Enrichr library Drug Perturbations from GEO
Study: GSE1922
Set type: genes differentially expressed after treatment with a drug or compound
Resource: http://www.ncbi.nlm.nih.gov/geo/

Up-regulated or higher (287):
RCOR3, NINJ2, CCDC92, RASA4, IQGAP2, MFHAS1, ASAH1, KEL, ZNF117, ABHD5, DMXL1, NCOA4, AMHR2, SS18L1, ABCA8, SLC29A1, GABRG3, TJP2, ARHGAP12, PLEKHF2, CYBRD1, PARVB, LTBP3, RSRP1, WDR7,
EPM2AIP1, PI4KAP2, PFDN5, TMEM131L, HLTF, AK1, RHD, CPQ, DDHD2, SPTA1, CHST11, PARP12, CTSA, H2AC6, KIAA0513, PLA2G12A, KCNN4, H2AC17, PISD, KLF11, NFE2, TNNI3, ST6GALNAC4, TENM1, RPS6KC1,
HMBS, HBZ, MAN2B2, PRKAB1, MRC2, OBSL1, TNXA, KLF3, PLD3, ANKRD13C-DT, DUSP21, MAN2A2, EIF2AK1, NAPA, SELENBP1, TSC22D1, NARF, SERPINF1, HDHD3, PHYH, EPOR, DMTN, CHST2, SLC22A5, FKBPL,
LGALS3, ERMAP, INHA, ATG14, AMMECR1, HBD, UPF2, DAAM1, LTBP1, CCND3, PITX1, PCMTD2, ZNF652, PIGZ, GALC, TST, CAT, NPC2, ZNF83, AIDA, MOSPD1, SLC39A8, NNT, ABCB7, MARCHF2,
PRR5, CSTB, COL18A1, TP53BP2, GAS2L1, PPT2, RGCC, SLIT2, ALOX5, ARHGAP45, NBAS, CCR10, ANK1, CHSY1, CTSB, SLC7A8, ARRB2, CAST, RNF123, GLB1, UGCG, GYPB, NSF, ALAD, XK,
GYPC, LONP2, C11orf21, SLC25A37, WASHC2C, SLC30A1, ICAM4, PIGQ, SLC35E2B, NCOA1, ATP11B, CEP192, GALNT10, RELN, EHD1, TPP1, AHSP, KLHL27, TMEM14B, AQP1, RHCE, DGLUCY, ALAS2, NME4, HBA1,
SLC25A21, PKLR, EPB42, BSG, CSPG5, ANXA4, HBBP1, ANKRD27, LBH, CDKN1B, GRN, FKBP1B, FRAT2, H2AC25, TBC1D2, FRYL, YPEL5, GLRX, GALNT6, IQSEC1, SCPEP1, KAT2B, TRANK1, CYTH1, SLC22A4,
GPNMB, CPOX, CLK4, TPGS2, RABGAP1L, GFI1B, ARHGAP15, MYO18A, MYO1D, MPPE1, SH3GLB2, SSX2IP, PIEZO1, FURIN, CELSR2, APOE, PPOX, TCF4, KLF10, YWHAH, LGR4, BLVRB, UCP2, PPP2R3C, MICALL2,
CDKN1C, BTG2, ABCA7, ALDH1A1, DHTKD1, SLC4A1, SERHL, SORD, OPN3, UBTF, CLIC3, KCTD7, TSPAN32, GYPA, FLOT2, RNF187, GDE1, FAXDC2, OPTN, RRAGC, NPRL3, TAL1, FEZ1, DENND4A, FOXO3,
MGST3, PIK3R1, TAX1BP3, STAM, GYPE, FRAT1, NPL, TFR2, CROCCP2, LXN, TRIM58, CLCN3, HBQ1, S100A4, CCDC22, ZNF273, ZFPM2, TESC, SELENOP, OAT, NEU1, TMOD1, CDT1, SIPA1, FGFR3,
SERPINI1, FBXO3, CITED2, TMT1A, TUBB1, SERHL2, UROS, MID1IP1, ADD2, SH3BGRL, SLC10A3, HBB, CYP3A5, VAT1, CERT1, SLC30A10, IMPA2, YPEL1, BPGM, KLF1, PSAP, TUBB6, RBM38, H2AC8, LMO2,
SP140L, EPB41, MYL4, FECH, PIK3R3, TRIM52, HIC2, NFE2L3, EHBP1L1, JAK2, SH3YL1, DUSP1

Down-regulated or lower (313):
ABCE1 ACLY ACSL4 ACTR6 AHSA1 AK2 ALDH1A2 ALG8 AMIGO2 ARG2 ARHGAP22 ARHGDIB ARL4A ASNS ATF3 ATG101 ATP2A3 ATR BAMBI BCAT1 BCL2L1 BHLHE40 BID BUD23 BZW1
C1QBP CALB1 CAP1 CAPG CAVIN2 CBFB CCDC86 CCNB1 CCND2 CCNH CD24 CD3D CD53 CD69 CDC20 CEBPB CEBPG CEP55 CFAP298 CFH CFHR1 CHAC1 CISD1 CISH CKS2
CLIC1 CMTM6 COTL1 CTH CTSC CTSH CUTC CXCL2 CXCL3 CXCL8 CYCS CYP51A1 DAB2 DAPK1 DAZAP1 DDIT4 DDX10 DDX18 DDX21 DDX39A DHCR7 DNAJC12 DNMT3B DPAGT1 DUSP5
EBNA1BP2 ECM1 EGFL7 EGLN3 EGR1 EIF4G1 EMG1 ENO1 EPB41L2 ERAL1 ESYT1 ETV5 FABP5 FAM216A FAM3C FCGR2A FCGR2C FDFT1 FDX1 FKBP4 FN1 FNDC3B FOSL1 GABBR2 GABRE
GARS1 GART GATA2 GBE1 GCH1 GCLM GCSHP5 GFPT1 GMFG GNL3 GOT1 H3-3B HES1 HHEX HK2 HMGCR HMGCS1 HNRNPA2B1 HNRNPA3 HNRNPAB HSP90B1 HSPA13 HSPA14 HSPA5 HSPA9
IARS1 ID1 IDH3A IDI1 IER2 IER3 IFITM1 IFITM2 IFT57 IGF1 IGFBP4 IMP4 IMPA1 INHBE INPP1 INSIG1 IQGAP1 ITGA5 ITM2A ITPR1 JPT1 JUND KCNK5 KIF11 KIF14
KPNA2 KRT10 KRT18 LAPTM4B LCP2 LIMA1 LONP1 LRP12 LRP8 LRRC8D LSG1 LY6E LYN MAFF MAGOHB MAK16 MANF MARS1 MCCC2 MCL1 MIF MIR21 MLLT11 MRPL3 MRTO4
MSMO1 MSN MTHFD2 MYB MYC NAA15 NDUFAF4 NFE2L2 NHP2 NIP7 NME1 NOC3L NOLC1 NOS3 NQO1 NQO2 OPA1 PA2G4 PAK1IP1 PBK PCK2 PDE4DIP PELI1 PFAS PFDN2
PHACTR1 PHACTR2 PHLDA2 PIM1 PIM2 PKM PLAU PLCL1 PLXNA1 PMAIP1 POLR3G PPID PRF1 PRKCB PRMT1 PRMT5 PRR16 PSAT1 PSRC1 PTP4A3 PTPN7 PUM3 QTRT2 RAB11FIP1 RAB27A
RAB31 RBM28 REXO2 RHOB RHOG RHOH RIOX2 RPL39L RPS6KA3 RRAS2 RUVBL1 RUVBL2 S100A11 SACS SAMSN1 SCG3 SDF2L1 SEL1L3 SERPINB9 SETP4 SH2B3 SHMT2 SINHCAF SLC20A1 SLC25A32
SLC2A14 SLC2A3 SLC35F2 SLC38A1 SLC38A2 SLC39A14 SLC7A11 SLC7A5 SLCO4C1 SMAGP SMYD3 SNRPA1 SNRPD1 SOCS2 SPC25 SPTSSA SRGN SRM STARD8 STIP1 TBPL1 TFAM TFB2M TGIF1 THAP9-AS1
TIMM13 TMED5 TMEM158 TMEM185B TMSB10 TMSB4X TNFAIP8 TNFRSF10B TNFRSF1A TNFRSF21 TNPO1 TOP2B TPM4 TPP2 TRA2B TRIB3 TRPV2 TUBB2B TXNRD1 UAP1 UBE2N UBE2S UCK2 UTP11 VARS1
VASP VIM WARS1 WDR3 WT1 XBP1 YARS1 YES1 ZMPSTE24 ZNF593 ZNHIT6 ZNRD2 ZYX
